Set: BRD-K51270604
Species: Homo sapiens
Database: Harmonizome dataset LINCS L1000 CMAP Chemical Perturbation Consensus Signatures
Set type: small molecule perturbation
Association: gene-small molecule associations by differential expression of gene following small molecule perturbation
Measurement: gene expression by L1000 assay

Increased expression (295):
SEM1, FFAR3, PDHX, ACTN3, BPHL, NR1H2, GRAP, MAG, ACTA1, IL4R, DDR1, DUSP22, RAB35, MYOZ1, HAPLN2, KIT, MYH13, MEIS1, FEZ2, FAM20B, NDUFS1, SPAG7, MOG, FARS2, LPAL2,
FBN1, STMN3, CMA1, TPM3, CYP2D7, TNNC2, PYGM, ISOC1, CCT5, CBX2, EPB41L4B, FASTKD2, ST3GAL2, WNT7A, TNNC1, SRSF7, ZNRD2, TAF6L, NDOR1, CSRP3, TSPAN8, PSMD7, MSC, VAMP7, FH,
FANCE, COPS5, MED20, ANKRD2, LMO3, TNNI1, APOBEC3B, DOT1L, CEP55, RAPGEF5, MYOT, TNNI2, TTN, CAB39, ONECUT1, CRYGC, TJP2, SULT2A1, PTPRCAP, SLC9A3, GJC2, APOBEC2, TRDN, DKK2, UBE2D2,
EIF2S2, CAPRIN1, TMPO, FGF18, PLEKHJ1, DYNC1I2, CCNG1, RARA, ABCA6, CAVIN2, CALY, GRAP2, SEMA7A, IDO1, PCDHB3, FNTA, KRT83, SRPK3, CLDN11, MYL11, F10, NDUFS2, SARDH, CELP, KDM8,
WDR7, ICAM5, KCNG2, EMILIN1, HEYL, HIC1, ICAM4, GLO1, DOK2, DNAJC9, HOXA4, CHRNE, PTCRA, KMT2D, MRPL11, MTNR1B, PREP, KLKB1, RPLP0, MGMT, GCA, WT1-AS, DCTD, GNMT, SEPTIN2,
MBL1P, CORO1A, CRLF1, MYH4, PSMA2, OSBPL9, GUCA1A, PRRX2, EVX1, KCNC2, LDB2, TTR, GDF2, RPL30, CFP, TONSL, MFAP3, TTC1, SESN1, CHN2, RAB21, CAMKV, RXRG, CSE1L, FLRT2,
GP9, PRKCG, MAL, PROC, MYL2, HAAO, PSMB8, CSF3, AKAP5, CBARP, DHX15, CCDC134, HAX1, MRPS18A, KIF20A, NALF1, MRM1, ACTN2, PTP4A3, SUPT3H, SLC28A3, APOF, TLR6, TNNT3, PCSK2,
PPP1R16B, PPP2CA, OLFML3, MYCNOS, CYP1A1, BCL2L10, MOBP, PCDHA5, SEPTIN7, MYBPC2, GPR87, DAGLA, SELENOW, CACNA1S, CSTF3, MRPS18B, RAB40C, PSMA5, DRC11, DNAH17, LFNG, HADHA, HOXA6, CENPE, CLEC2B,
GADD45G, MTX2, IFITM1, SLC35H1, ATP5PB, EEF1B2, SEPTIN8, MAPK8IP1, PCDHB13, PEX5L, EIF3J, NLGN4Y, PCDHB11, BRSK2, ARTN, TNFRSF1B, XRCC5, SNN, COX7A2L, HOXB8, CACNA1E, MLLT1, GFRA2, CAMK1G, PTH2R,
COG7, ANXA6, ZC3H13, AGPAT1, PCDHB6, ZNF467, CDH8, MYOZ2, ATP2A1, CLIC1, STAU2, REEP5, MYH2, JUNB, HRC, DPEP1, NEUROD2, SH3BP1, NIF3L1, PCDHB12, NMUR1, ORC3, HSD17B4, TUBB1, TRIM27,
TDP1, STX2, TAP2, IL18BP, PSORS1C2, ABT1, CHPF, GPR37, SMYD2, S1PR4, SH3TC2, MYH7, PEX13, PSTPIP1, SHANK1, BYSL, NEDD4, PITPNM1, SERPINE1, REM1, ST20, MON1B, CNMD, MRPL22, SCNN1D,
OTC, SOX14, GAS8-AS1, HGFAC, HCG9, CCDC90B, INTS3, ENPP2, SRPK1, C5orf15, LIPE, ASIC2, FOLH1B, COL5A2, TUBA8, KHDRBS2, ADGRB2, GLS2, EEF1AKMT2, CLEC1B

Decreased expression (256):
NME1, SIRT7, SLC16A6, TSN, DUSP4, MAN2B1, CITED1, PHYH, PTPRK, HDAC4, SLC67A1, TMEM51, SLC39A14, ARIH2, GSTM4, MTCL1, POM121L9P, TPP1, ENO2, ZNF506, HERC3, MID1, RALGAPB, CSNK1D, CDCP1,
TEAD1, TRIM9, RNF216, RAB11FIP5, MATCAP2, ZNF528, GGA2, XYLT1, FAM168A, NGLY1, ST8SIA1, NEK4, C10orf88, RPL13P5, NRIP3, HEY1, PRKACG, IGSF9B, DCAF13, ASB13, IKBKB, CNPPD1, ZNF14, PCGF2, ZNF484,
IGLL1, DLG3, QSOX1, SORCS3, ZNF180, ITPR1, LYN, GDAP2, FKBP4, RNFT2, CARS2, BCAN, MCF2L, DHX40, ZSCAN32, FGF4, ABCC3, FBXL14, RUNX1, AP1G2, PFKFB3, ADM, HPS4, IL17RB, SLC6A8,
NLGN1, NBPF10, TRAPPC2, HLA-DRB6, MLF2, DIP2C, PROS1, PPP3CC, SLC5A4, RNF2, WIPI2, ATG14, CDC14B, NEDD4L, CTSB, SOCS6, APLP2, CEP112, ARHGEF18, ZNF112, ZNF432, CES3, ZNF45, STK39, PPARD,
BIN3, ZNF23, TTC9, EPS8, ARHGEF12, GRM6, GGT5, NAV2, GPM6B, CNTN1, GPD2, FHIP2B, ACO1, FAT1, GATM, PARP1, TNFRSF10B, H2BC5, KCTD9, RRAGB, APPL1, ZFX, GSR, LHFPL6, TSPYL1,
SIPA1L1, RSAD1, ZNF562, NR2F1, RNF186, SMG7, TUBA1B, RAB8A, TOP2B, CALCOCO2, RFNG, CEP131, SNRPN, CISH, MAPKAPK2, ZNF395, RFPL3, RBBP5, SLC35D2, NARF, KIF5C, PTN, RAB27A, HBB, ZBTB40,
MET, DZIP1, ZNF783, LRP2, TRIM62, SLC45A2, CROCCP3, MLXIP, CSRP2, PTPN18, SKIC2, SPATA7, OSBPL10, HIP1R, ARHGAP5, F12, ELAPOR1, SRPX, RGP1, SPECC1L, DCXR, PCDH9, ACVR1, SFMBT1, PDE4B,
ZNF226, GNAZ, BAMBI, CADPS2, SPRING1, ZNF107, RPS11, NCAM1, GSTT2, CCNG2, CCDC57, GRIA2, INTS9, ZNF195, C2orf42, PRRC2B, SEMA4F, PPP2R3A, NOTCH2, ZBTB43, GLE1, MAGI2, VPS9D1, KCNJ3, SFXN1,
COL4A3, SWAP70, CERS6, BBX, REN, MEGF8, SSPN, TFIP11, HS3ST1, EPPIN, VPS4A, CRAT, RBM41, FLRT1, ADARB1, PPP1R3C, ANKRD11, TRAF3, PTK2B, DENND2B, TMEM255A, NFATC1, NBEA, PSD3, MAF,
BAHCC1, EPN2, CTNNB1, LDLRAD4, PTCH1, EIF2AK3, HMGXB3, GLOD4, BCR, ANXA2, CLCN5, MCOLN3, IL13RA1, FMO1, MED23, RHOQ, SHCBP1L, GCC1, PYHIN1, NDRG1, SPATA6, PAQR3, CCDC93, RPSA, MPZL1,
DDAH1, ZKSCAN5, BCOR, ERCC1, PHF8, ATP6V0E2
